Gene list: BB-86-BE19_1uM
Species: Homo sapiens
Database: Harmonizome dataset NIBR DRUG-seq U2OS MoA Box Gene Expression Profiles
Description: Dose=1uM, (2s)-1-{[5-(3-Methyl-1h-Indazol-5-Yl)pyridin-3-Yl]oxy}-3-Phenylpropan-2-Amine, Inhibitors of Signal Transduction Pathways;PKB alpha/Akt1 Inhibitors;cAMP-Dependent Protein Kinase (PKA) Inhibitors targeting PRKACA, PRKACB, PRKACG (Novartis, 11314340)
Link: https://pubchem.ncbi.nlm.nih.gov/compound/11314340
Set type: drug perturbation
Association: gene-drug perturbation associations by differential expression of gene following drug perturbation
Measurement: gene expression by RNA-seq

Increased expression (482):
CDPF1 HHATL HRNR PMEPA1 SLC3A2 SH3BP4 ID1 PDLIM4 YBX3 RHBDD2 OXLD1 FDXR YDJC HSPA1A LEFTY1 MRPS34 LBHD1 C8orf33 ZNF593 SLC1A5 EIF4EBP1 UPP1 AIG1 KCNN4 NT5C
FES NELFE COASY RHOG BCL2L1 EPHA2 GPC1 PEX39 RPL13A ATF4 CCDC60 NUPR1 SCAF1 TMEM216 NINJ1 NDUFAF3 SUGCT DTYMK BCAP31 RPL18 RPL19 PDRG1 DGUOK BAX TP53I3
COA4 ARFGAP1 HEBP1 SF1 ZNF749 C19orf53 STOML2 HUS1B ITGA3 MRPL49 LAMTOR2 HRAS OVGP1 TMED3 GDF15 SAP30BP LSM10 PYCR1 HLA-E TMEM134 NXN RPL3 SLC39A3 NOP10 OCIAD2
MED10 RHOF AAR2 NCBP2AS2 SDC4 DPH2 GNB1L RPL12 CLEC11A MRPL13 UQCC3 SCAND1 PARD6G PPP1R35 PHC2 PHLDA3 DNPEP S100A11 GPX1 SDC1 NEFL SMAGP AEN PTPRK CD63
UBE2L3 PLPP2 NOB1 KXD1 NOP16 MRRF KRTAP2-3 NPC2 REXO4 B3GAT3 RPS19 FOSL1 RNF145 PES1 CSKMT YKT6 SYNGR2 TNFRSF14 ERCC1 CMBL RPL36AL BAG1 EXOSC4 ATG101 P4HTM
KANK3 MLF2 TXNL4B RPL4 ATP6V0E1 NEIL2 TMEM208 DEAF1 MPG MAP2K3 AUP1 CDC20 DDOST DDX41 TMEM225B FRMD8 TOLLIP MRM2 RFNG LTBR FBXW5 ZNF581 CHTOP XAGE5 HSPA2
SLC25A39 JMJD4 PSORS1C1 BUB1B-PAK6 CCDC142 COMMD5 SLC35B2 CYP4F2 RACK1 LTAP1 PIDD1 RPL39L SNU13 STIP1 JMJD6 ENDOV RAB5IF SERF2 ZFPL1 PITHD1 RTL8A EI24 RPL15 CENPA PRKAB1
IL1A SLC25A38 EMD TACR1 BAZ2A CSF2 CCDC92 PPP1R13L CPNE1 ZMAT3 KRT81 NUTF2 MANBAL SLC12A9 GRINA BRMS1L ZNF530 RPLP1 RBM14-RBM4 TARDBP NLRP2B RPL29 ACTR1B TOMM34 UBXN1
ATP6V1E1 FAM86B2 PINX1 RPP25L MCAT RBM4 VPS28 S100A6 MICAL2 RPS2 RFPL2 TMBIM1 SH3BGRL3 SMOX MFSD12 CUEDC1 FRG2C FASTKD4 PRELID3A TRMT112 MTCH1 TRMU SURF4 MRPS17 SLAMF7
ABCF2 OXA1L CXorf38 POLDIP3 TIMM44 SLC25A6 GUCA1B CMTM7 ARL9 TRAPPC1 HNRNPF SNX17 GPATCH4 PSPH SLC52A2 CTTN TMEM101 S100A10 EIF2B2 TWNK EZR SLC39A1 TIGAR BIRC5 DALRD3
LAYN INO80E ZNF598 NECTIN2 SIRT7 FAM168B IFRD2 MZT2B NPDC1 CCDC137 TMEM147 RPL26 RSL24D1 ZNF404 NUDC PLK3 RPS19BP1 DGAT1 FUCA1 ABT1 RASGEF1C SHMT2 LYPLA2 CAP1 BLCAP
IGBP1 FLOT1 RPLP2 SPNS1 ZFAND3 NBEAL1 RAB43 RPS13 MCRIP1 NME1 UQCC1 NOC2L CCNB1IP1 POPDC2 LEMD1 SCAMP3 UNC119 NECAP2 AGTRAP MUL1 ARHGAP22 RSL1D1 KRT6B FAU MTHFD2
NECTIN4 RPS10 NELFB RPL36 INTS11 COMMD6 YTHDF2 COA8 HDDC3 DEDD2 EIF3D UBA52 NOP2 SLC75A1 FCRLB RPS11 M6PR RNPS1 VRK3 SESN2 TEX264 GPBAR1 CISD3 RPSA FOSL2
TPD52L2 ESM1 CREB3L4 LY6K NOL6 PYCR3 CDIP1 DHRS7 PRMT2 CD59 CLMB LRRC37B ARFIP2 ZFP36L1 DUS1L TRAPPC3 MRPS21 ATAD1 CHMP4C TFIP11 LSR NME2 CSNK2B NMRK1 TMEM187
KHDRBS3 HSD17B10 WASF2 SLC38A1 RPL5 PI4KB SLC35C1 MYCT1 LSM2 GPT2 FLII P3H4 CD82 USB1 PLEKHB2 ETV4 RRP9 PPIF SNAPC1 LRRC59 RPS15 ACD IKBIP DENND6B TNFRSF1A
ALOX5 SMURF1 DNAJB1 CTSB MIB2 SLC35F2 RANGAP1 ENTR1 FLYWCH1 CLIC1 TSLIG3C PCNP SEC11A BIN3 BECN1 GADD45A DHRS7B CMYA5 GAL3ST1 IER3 NOP53 UBE2F MID1IP1 TNFAIP1 AP1S1
LETMD1 TEDC2 SNRPG RITA1 ELOVL1 HLA-B HTATIP2 ZNHIT3 NAT9 PTPN18 MEF2B NLE1 NACC2 CUEDC2 TRIP6 SIGMAR1 RPL35 TCP10L DNHD1 TUBA1C ENKD1 NFKBIE ZNF75A TRPT1 RPS4X
COTL1 CERS6 EIPR1 VAMP3 XPC CCT3 NFKBIB CYSTM1 INHBA UBASH3B MOK MRPL4 CTSA EEF2KMT DDIAS IFI27 LCE1B IFT20 ZNF773 PEX16 NDUFV2 ANKRD11 RRP1B RPS16 TRIB3
ITPRIP PLEK2 PUS1 CPSF4 SNRNP70 EMC8 AKR1A1 RPL9 WDR45B PRKD2 RPUSD1 IER5 SYT1 RPS5 KRT6A HMGA2 CALML4 RGS16 ARL2BP PSMA5 DCAF7 JAGN1 MLEC RBM25 MRPL12
KITLG LIF CDCA5 COMT BTN3A3 UCN MKNK2

Decreased expression (715):
DHRS2, HNRNPD, RRM2, CENPM, AP1M2, UQCC2, PRPF8, PDXK, NAP1L4, STMN1, MRPS11, CCT7, MYH9, TPM1, TBCD, APOBEC3B, RBM3, CPA4, MAGED1, TPI1, FHOD1, CKB, ECHS1, PDZD2, CSE1L,
PCLAF, PTMA, REXO2, MAGED4B, EDN2, ACTG1, SYNGR1, POLA2, TUBB4B, TFDP1, SNRNP200, MICOS10, LARP6, MTHFD1L, PHF19, NPPB, GINS2, ATP5MC1, RPL22L1, PRNP, PSMD4, ERG28, RCOR3, PI4KA, PFKP,
GSTM4, TRPC4AP, PPIE, MVB12A, ANP32B, MCM7, TUBB2B, MTHFD1, HNRNPDL, JRK, SVIP, CNN1, HDAC5, POLE4, GSDMD, CLPTM1L, CAMK1, HNRNPA1, PTRHD1, PSMC3, TNNT1, LINC02762, CREB3L1, RAB7B, UQCRC1,
MUSK, FDFT1, FIBCD1, KTN1, TMSB4X, IPO5, CITED2, UQCRC2, JUND, CDC45, GSTZ1, MPC1, CIRBP, YWHAQ, EIF2S3, HDGF, ASL, DHX40, LRIG1, IDH2, HSPB1, HUWE1, NDUFS2, GSN, RNF103-CHMP3,
MCM3, CLU, SERPINB6, SFPQ, CCDC80, CXCL14, HEXIM1, EGLN2, SMARCB1, KRT75, SMAD6, MCRS1, MAB21L4, UBB, GLB1, NASP, BAG6, EIF3C, PMF1-BGLAP, USP5, SLC25A26, RPS12, CCDC167, PCOLCE, TRAP1,
ATAD3A, RABL6, SAC3D1, PRDX1, HDAC3, ANAPC15, OBSL1, ADI1, CLDN4, CCNE1, NUP188, WDR76, CENPN, SUPT5H, PRDX2, LAMA5, HDHD5, CSDC2, NDUFA9, MOV10, NDUFB9, TUBGCP2, PDLIM1, EML3, MRPS10,
FOXO6, LAGE3, TNNI3, ARHGEF40, HCFC1, POLR2F, TUBB, E2F1, ANP32A, ANO2, TCEAL2, WNT11, EXOSC5, SLC6A4, GADD45B, CCDC85B, C22orf39, PSMA1, SSC4D, MAGEA4, CAVIN1, LOC112694756, ARPC4-TTLL3, CHST12, SERPINH1,
ROGDI, MYH10, HOMER3, UNC13D, CALU, LOXL1, KPNB1, MT2A, CTSL, NPM3, ITGAE, JPT1, PCCB, KIF4A, BEX2, AKT3, DYNLL1, RAB15, RFC2, ABHD14A-ACY1, PARP2, SARS2, BORCS8, HNRNPA2B1, ROMO1,
FANCI, RPUSD3, XRCC5, PSMB6, FZD2, TEAD2, NCKAP1, BEX3, CLSTN1, CDKN2C, DUT, YWHAH, CRABP2, ABHD12, IL31RA, HSD17B4, NT5DC2, MARCKSL1, TGM1, METRNL, TMEM205, SOAT2, ITGB5, SMARCA4, DNMT1,
BABAM1, RBBP7, GLYCTK, CHD4, HBP1, C1orf53, PFKM, VPS51, HNRNPAB, TCF19, A1BG, KRT80, FAM20C, OGFOD3, HYAL2, TMPRSS4, MKRN2, ABHD16A, PPP1CA, HMGCR, EDC4, DNAJC9, LFNG, TRIP10, FASN,
LRPAP1, PTOV1, KPTN, TMEM37, SLC12A7, IRS1, TIMM23, HSP90AB1, SUN3, TRRAP, GALNS, CRELD2, PLCXD1, THYN1, NDUFS5, ARF3, ZXDB, NDUFB8, RPS17, SRSF2, CXXC5, MAP4K4, ZSCAN2, DPP3, DENND5A,
COPS4, RGL2, PACSIN3, MAPKAPK3, PCBP2, VPS16, HAUS4, EFNA4, PFDN1, SEPTIN3, BTBD1, LDHA, SCX, MCM6, ARL2, RAI1, IMPA2, AK1, ENO1, AKR7A2, FTSJ3, KIF11, NREP, TUBA3C, SUMO2,
VMA12, GLG1, UBC, PSMD2, DHX9, PLEKHG4, COA3, SDR39U1, MPV17, FOXP1, QPRT, PAPSS1, ACO1, PBRM1, HADHA, FKBP5, CMSS1, TMEM132A, IMPDH2, NOMO1, EIF4A2, LAS1L, CALM1, EXOC5, ITGB3BP,
EMG1, ITPKA, CKLF, TAFA5, KHDRBS1, NPM1, SMYD2, DYSF, COX14, CCL26, PTK7, POTEF, S100A2, LAMA1, MANF, ADAMTS6, FADS2, PDHB, TRAPPC2L, ERC2, SEC14L1, AMPH, TUBA1B, SOX12, OSGEP,
KRTCAP2, MTHFD2L, ING5, SDC2, ERBIN, PINK1, PLXNA3, MYL6, DPYSL3, MDK, SARDH, NEDD4, NADSYN1, C1QTNF12, EVL, NDUFA13, GNB1, PPP1CC, ST13, PSIP1, DDAH2, NUDT14, SIN3B, PTGR1, CS,
PLAC8, MPP2, NIN, CALR, SDF2, MBOAT2, KIF15, CFDP1, PTPRA, RTN4R, CYTH3, ARLN, CLTA, ZNF511, DHPS, USP35, STMN3, PAFAH1B3, LSM7, NAA38, EEF1A2, FBXO5, RBX1, SWI5, PLEKHG4B,
EPHB3, SEM1, GALK1, HIGD1A, C12orf75, MAP1B, PTPRF, DCTN3, RRM1, PSMA4, METTL1, CSRP1, ASMTL, CLIC3, KANK2, RAB26, RTRAF, MTREX, PNKD, NPPC, CCNI, FKBP3, BAIAP2, FAT1, FUS,
U2AF2, NRIP3, COL1A1, C15orf61, KAT5, CHD6, XPO5, MOGS, SOX4, SLC9D1, ANXA6, UBE2L6, RASA4B, CAMK1D, MPP7, DUSP9, HDLBP, XYLB, ARHGAP19, ZMYM3, EPHB2, AHNAK2, FARP1, AP4M1, NANS,
TPM2, FTL, JUN, EDARADD, DHCR24, METTL22, STXBP6, SEMA3F, UNC45A, SPTB, EZH2, SCFD2, MYBBP1A, SRSF7, PLEKHG3, MEPCE, TOP2A, ESCO2, ADCY8, B4GALNT1, TTF2, FASTKD2, FN3KRP, MICOS13, TTC31,
COMMD4, CDK5, DDTL, XPO1, FSD1, PRMT1, CBX2, PLP2, EPB41L2, HERC2, ALDH1L1, AP3B1, ZBED11, USP39, SPC25, WASHC5, PLSCR3, DENR, SMC4, ANKRD39, NUCKS1, NAGK, CALM2, B9D1, SH3BP5,
HSPA5, HR, SMIM29, NFATC2IP, ZNF467, SF3B3, WDR5, TUBA4A, KRT17, EID1, NCSTN, CEP76, ASAH1, APBB1, ABI2, LANCL2, ABHD17C, DDX46, FOCAD, GPRC5A, PMPCA, MT1X, GSR, SUCLG2, PTPN3,
TNNT2, ACADVL, SFXN5, SRP72, GALNT17, HSPA8, SPIRE2, TOP2B, CHD3, SCLT1, CENPH, BOLA2B, MAF, SRP9, CCDC24, MUC1, PSMD8, TMEM14C, NAP1L1, SVBP, RNASEH1, STRA6, VASN, EIF2AK1, VPS26B,
TBC1D7, PRKCI, CARHSP1, EXOC4, ALDH3B1, UBAC1, MCCC2, TP73, BABAM2, MRPL40, TMEM121, PPP2R5C, POLD1, NDUFB5, MRPL23, SNX5, HDDC2, SNRPA, COX20, HSD17B8, NCAM1, RNF138, RNF187, TUBB2A, NOMO2,
RNASEH2C, ITGA7, TPST2, TBC1D22A, ADGRB2, CTPS1, QTGAL, MAGED4, FKBP9, DCHS1, ESPL1, POLE, TCF25, TRA2B, MPRIP, PRIM1, INTS1, C1orf21, SPAG7, C1QTNF2, ANKRD2, ASS1, MBD5, DBN1, MGLL,
DYNC1LI2, NPTN, TRA2A, AK2, DHRSX, BUD23, PPP2R5B, POLR2J3, CDK1, TCTA, ANXA8L1, TRO, KLK6, KLHDC4, ST3GAL5, LBR, SEPTIN5, PAQR4, NCF2, MARK1, ALDH7A1, NIT2, TAX1BP3, ATP5MC2, HMGA1,
LONP2, LEPROT, DMAC2, MAP3K6, TMEM106C, HNRNPU, SHOC1, MAP3K13, TRAPPC9, PDLIM7, FDPS, PSMB9, DGKD, PLCB2, PLCB3, NCAPD2, ABHD14A, ESYT1, PGK1, FRMD6, FUCA2, PIGW, C6orf136, KRT10, ADA,
FBXO9, FIBP, EIF6, OCLN, RIPOR2, DONSON, TMSB15B, PRKDC, VCP, DIAPH1, TMPO, NUCB2, PNMA1, ATP5PF, NES, RNF5, AP5S1, DOCK2, TP53INP2, HSPB8, CHAMP1, MICALL2, LGALS1, TMEM238, ELFN2,
DMAC2L, COL16A1, AOPEP, TGFB1, DELE1, BOD1, PITRM1, RING1, TIMM17B, MSMO1, RALGAPA2, SEPHS1, CBX4, PPM1G, ARID1A, TANC2, CSNK1D, KANK1, GALE, COA1, SP8, NEMP1, MTCL1, TIMM10B, SERPINF2,
POMGNT2, SLC39A4, GTF2IRD2B, DOCK1, GLIPR2, CUL4B, AKIP1, TBC1D17, GPN2, CAMK2N1, CCDC28B, MCM4, RNF115, MYRF, SLC40A1
